Silenced gene: FAM83E
Species: Homo sapiens
Database: CM4AI KOLF21J CRISPRi Gene Perturbation Atlas, Harmonizome

Up-regulated genes (241):
CFAP47 ZC2HC1B PPP1R14C IL10RA BBC3 GPD1 PRKD2 HOATZ ZNF285 FAM240A TMEM182 CSNK2A3 GABRA6 TMEM235 PRB1 PNOC C5AR2 SAG FAM237A EMX2 PNLDC1 MCTP2 COL20A1 HSD3B2 DPRX
HRCT1 ZBTB5 LMNTD1 CGA ANKRD22 TRIM42 GOLGA8M CXCR4 NT5C1B ODAM OLIG1 TRPV2 LHX2 TBPL2 APOA2 C2CD4A NPIPA8 METTL22 CCNJL AKAP10 TPRA1 DLK2 CELA3A TRPA1 DHX35
ADAM7 ACAN STEAP4 OR2A5 PLIN1 STAP1 OR10AG1 CELF6 PADI6 MAMLD1 RNF222 HDHD3 LRRC3C SLCO1C1 S100G ALDH8A1 PAPSS1 GAD1 HECTD3 ASB5 DIDO1 HYAL3 CYP27B1 NCR3 FGL2
STX11 CSRP3 NEFL GATA3 RNF17 CLTCL1 FGFBP3 OCSTAMP ACOT9 LRRIQ3 FRMD7 GOLGA6C SLC5A1 FBXO34 ART1 RSPH1 GHRH AQP4 UBD PABPC1L2B FNDC8 PRDM7 CNTNAP3C NOX1 FSHR
LOC114841035 NBPF19 ADAM2 FPR2 KCNA2 GFOD2 ATOH7 GPRC5A TBX20 ALDH1L2 HPGDS ZNF248 FRG2C KRT24 RAB6C CXCL13 H2AC1 KCNIP1 SCRT2 TMEM191C QPRT CIAO1 FAM135B CAPN9 KRT15
NINL GDF9 MVB12A NCOA3 P2RX1 HNF4A COX6A2 SLC51B LMLN WNT11 DEFB131B GCOM1 NECTIN4 TBC1D26 PLCD4 CAMKV CRABP2 CLCA1 SMAD6 TMEM225 ERAP2 BICDL1 CSTF2 TIMM23 PTGDR
RFX6 SLC15A5 SSTR3 MBD1 CCDC160 MEPE MMP13 CRYAA SMPD1 ALKBH1 OC90 NEU4 ACKR1 KIF12 SCN2B DRC12 TMEM121 AOC1 OLFML1 OSR1 SPNS2 NLRP6 ANKH CTSA KHDC3L
TP73 INTS7 CAPSL IL33 CYP2C19 TCF20 INO80 GMNC ZNF324 IRX4 MPL DBH SF3A1 CD86 PIMREG ZNF761 AMBP PF4V1 SPATA25 IL1RN ITGAM NMUR2 F7 TRIO TBX1
KRTAP5-11 APBB1IP TEX13B ACVRL1 MORF4L2 STRC KIAA1958 CASQ1 CFAP299 MTNR1B METTL2A SOWAHB EMILIN1 LRCH1 SGSH EPHA10 SCNN1G CTSS EBF1 RAB41 EGLN1 OR9Q1 ABCA3 SLC2A2 FBXL8
TBXA2R UAP1L1 CD22 PSMD4 GH1 NUDT9 CTNNAL1 RNF10 MBLAC1 GIMAP4 NKAPL IL21R ITPR2 C5orf46 VSIR APOBEC3G
